Organism: Homo sapiens
Source: Harmonizome dataset Carcinogenome Chemical Perturbation Carcinogenicity Signatures
Set type: small molecule perturbation
Association: gene-small molecule perturbation associations by differential expression of gene following small molecule perturbation
Measurement: gene expression by L1000 assay

Increased expression (4):
- CASP2 (caspase 2)
- TIAM1 (TIAM Rac1 associated GEF 1)
- FSD1 (fibronectin type III and SPRY domain containing 1)
- NUTF2 (nuclear transport factor 2)

Decreased expression (8):
- MAPK13 (mitogen-activated protein kinase 13)
- CAB39 (calcium binding protein 39)
- RPIA (ribose 5-phosphate isomerase A)
- AKR7A2 (aldo-keto reductase family 7 member A2)
- AKR7A3 (aldo-keto reductase family 7 member A3)
- NGRN (neugrin, neurite outgrowth associated)
- ST14 (ST14 transmembrane serine protease matriptase)
- LINC02762 (long independently transcribed non-coding RNA 2762)

Gene set: CRCGN016_MCF10A.TP53.M_24H:B20
2-methoxy-3-aminodibenzofuran 33.43 um perturbation at 24 h in MCF10A.TP53.M (Carcinogenome)
